CPC012 VCAP 24H-BRD-K12168891-10.0
Homo sapiens, Enrichr library LINCS L1000 Chem Pert

Set type: genes differentially expressed after treatment with a drug or compound
Resource: https://clue.io/

Up-regulated or higher (34):
ADK, ADRA1A, BLTP2, CLCNKB, CSK, CTTN, DDX42, DTNA, ERG28, EXT1, FBLN2, GALE, GLO1, GLUL, HAX1, HBB, IFT81, INSL4, INTS9, JUN, KDM4A, KDM5B, MAT2A, MBTPS1, NCR1,
PCMT1, POLR2I, SIRT3, SLC25A13, STK38, TANC2, TICAM1, UBR7, USP6NL

Down-regulated or lower (40):
ALOX5AP, AMZ2, APMAP, APOC4, ASAP3, ASGR2, ATG3, ATP2A3, BRCA2, CACNB1, CCL18, CD3E, CDC14B, CDC27, CDC42, CDH4, CHRNG, CLEC4A, CMA1, CRY2, CRYBB1, DDR2, DHRS2, DYNC2LI1, ENPP1,
FAM120A, HCG4, HLA-DRA, LONRF3, OXA1L, PGRMC1, RAB27A, SDHAF3, SEC61A2, SNTB2, TMEM230, UBE3C, ZSCAN18, ZSCAN2, ZSCAN5A
